# GSE129287_0_v_1_cd200_mouse

Organism: Mus musculus (genes given as human orthologs)
Source: Harmonizome dataset RummaGEO Gene Perturbation Signatures
Set type: gene perturbation
Association: gene-gene perturbation associations by differential expression of genes across RNA-seq samples from NCBI GEO
Measurement: gene expression by RNA-seq

sample wildtype strain background c57bl6 /variation wild type bone marrow neutrophils vs sample cd200r / strain background c57bl6 /variation ko bone marrow neutrophils (RummaGEO, )

Increased expression (1456):
TSPAN3 H2AZ1 FAM174A HILPDA NUCKS1 NYNRIN ZFYVE9 IFT38 AP1S1 COMMD9 MAFG LMNB1 TMEM267 PAIP1 GABARAPL1 DNA2 SNX12 SLC25A20 C8orf76 SMIM20 KLF6 BRK1 EIF6 SNX2 FRMD4A
SLC25A26 HIGD1A TXNDC12 SLC61A1 PRELID1 TNFRSF1A ATP6V0B FLT1 FCGR1A SLAMF8 MACIR CBX8 PGM3 SIGMAR1 FOS TSLIG3C TMEM141 ZDHHC7 PSMB1 GRK5 RPS24 BFAR SEC11A MTHFD1L ITGB7
MPC1 PADI2 PPEF2 FAM43A DSE CEBPD MISP DHRS3 BRIP1 LIPA HDAC9 ABCC1 SBK1 SQSTM1 PSMG2 UCP2 TAGLN2 DRAP1 LY86 UBE2C TCP1 TGFBI EIF3K SELENOW NAPSA
JUN COMT MEGF8 ASRGL1 MNAT1 DBT H2AC25 RPS17 TCEAL9 ERP44 GPAT4 ATIC TOMM6 TYMP CORO1B ARPC4 SPOP ALG3 LAYN MAPRE3 HOPX TACR1 TMEM86A PLD2 RPS23
DPP4 SIAH2 SLC41A1 CLEC4D LAPTM5 DCXR MYOF SELENOM LSM3 CTDNEP1 EXT1 QPCT TUBB2A RPS16 NECTIN1 MICOS10 SDF2L1 RPL38 CD300LG EI24 SOAT1 CROCC ERP29 BIRC5 RPL28
CD302 LUZP1 FAM234A RPL6 H2AZ2 NDUFS2 RRBP1 ASCC1 RXRA SAE1 CGNL1 NBDY TMEM147 TMEM268 CSNK2B PPIA CMTM3 IL6R RPL23A CTRL RFTN1 RPL22 POLR2L IDH3G GCLM
PCBD2 TNFSF12 ACTB SDC3 FOXO1 UNC93B1 YWHAH MTARC2 RPL36 USF2 ILF2 MORF4L1 TMEM109 OAZ1 PSENEN HPSE SLC9A9 RPL13 POLR2E IVD BCL10 STOM PLA2G7 RAB32 INPP5F
SMAD1 CNIH1 PLK3 REX1BD SULF2 PLTP TAPBP TNFRSF1B RPS11 IFNGR1 NR4A1 PYGO2 RHOQ IDH1 TIMM13 SNRPB SUMO3 RPS29 BIN1 ATP5MG ZEB2 EMC10 IL1B PDCD4 FUOM
CNPY4 YWHAG ACVR1 ASGR2 DNAH2 HMGA1 CFH COX16 RPL36A LEPROT EGLN3 TMA7 HPGD MRPL2 RHOG PSMB10 WNT6 GM2A LPL IMP3 IL6ST PROS1 ANXA6 EIF3E HTR4
ARLN LRRC49 DNAJB14 NDUFC2 MTHFR TIFA TRIM36 RPL36AL CSAD PDLIM4 SMIM30 PTP4A2 MRPS33 DNAJC19 CNDP2 GPR65 RGS10 GSTO1 ATP6V1B2 TTLL3 CIAO2B BLVRA SLC39A10 SH3BGRL OST4
ZBTB18 LSM2 BSG PDLIM7 CRYL1 PHAX CD48 ZHX2 HAUS8 DNASE1L1 KCMF1 TYSND1 DNASE2 NSMCE4A PFDN2 RPL10A SELENOH SLX1A SPEF1 HAL POLB SLC35E3 PIR MAP7D3 LPAR2
CBLB RPS26 SH3BGRL3 PRCP SDHB CNKSR3 CHMP2A PLIN2 SLC16A7 RPS18 SGTA TRIM62 BCAP31 EHBP1L1 CD14 NCOR2 LAMTOR3 H1-1 COX6B1 NACA S100A10 RPL35A GALK2 RPLP2 CYP39A1
MAX CLN8 SH2B2 SND1 LGALS1 EPS8 ZCCHC24 BSCL2 CFL1 THOC7 NCKAP5L TENT5A DUSP3 FARS2 TMEM50A HSP90B1 ANO8 CPNE8 RRP7A MCUB TRH PRDX4 BOD1 PNP CUTA
PPT2 DYNLL1 VMA22 RACK1 MRPS25 MRPL28 TUBA1C WWTR1 FIS1 INF2 NR2F6 TRIM8 H3C1 ZNF385A PLPP2 TMSB10 MCRIP1 CAPN2 TRIP6 CCDC88A NEURL3 RPL41 PRXL2B TBC1D13 SLC25A22
BTG1 PDE11A AKR7A2 PRR5L CBX7 ZC2HC1A ATP5PD SOD2 CTSA ZNRF2 THAP4 MIP HSP90AB1 AKIRIN2 SRXN1 ABCA9 PSME1 TXNRD1 RCAN3 AIF1 GRINA CEACAM19 EHD4 HADH UFSP2
ALG8 IFT81 GALNT9 GLUL AHCYL2 NANS SNX25 EMC8 TRPT1 KAT14 RBM47 PHOSPHO1 LAMP1 NTAQ1 ECHS1 NDUFS8 GRIA3 ANP32B CRYBB1 EIF4A3 HAUS4 RABAC1 RPSA PPDPF SNX30
CASTOR2 CDKN1B B4GALNT4 ATP8B2 AOX1 ARL5C DUSP22 GSN CYBA TXNDC5 MS4A4A VRK2 GNAI2 ASAH1 HNRNPA3 TUBB6 RPS27A CX3CR1 RHOA RAP2B NUPR1 ZNF777 SNRPB2 PSME2 STMN1
RAPGEF4 SEPHS2 AAMDC CHIT1 NIBAN2 RPL39 RPL35 KLF11 PSMC5 TUBA1B GUSB UCK2 CALHM6 ZNF250 RPS3A GNPDA1 PSMG4 CALB1 DMAC1 SINHCAF MIF LAT2 ACRBP TAF15 F10
NDUFB5 AKR1B1 ATP5MF KCNE3 LFNG PTP4A1 PHPT1 OTUD1 DDX28 ANXA5 SLC2A1 CKS1B LDLRAD3 HDC PEX6 MTAP LGALS3 LPIN2 LAPTM4A EEF2KMT TMED9 GCAT CISD2 ZDHHC8 HFE
ARHGDIA ZFP36L2 TRIR ITGA5 RPS19 CYRIA MACROD1 PDIA6 RPL34 CALM2 B2M SAP30 PSMB4 NDUFC1 NDRG1 RAMP1 SLC7A8 ACER3 PPFIA4 SFXN3 ATP5IF1 RPS20 WRNIP1 MAP3K1 FAM78B
AK8 H2AX PLXDC1 RPL30 ARHGEF37 HM13 PSAP DOCK4 PAPSS2 GAMT HSPA1A MMRN1 PRPSAP1 LRPAP1 PTGR1 PMF1 PTPRO FBXW4 SOD1 C19orf53 STARD3NL P2RX4 ARFIP1 TRIP10 SMPDL3A
CYB5A MYO1H ITPR1 ARRDC4 VDAC3 ZDHHC21 EDF1 NCKIPSD LY9 CEBPG NPC2 RPL13A PNPLA2 COX17 ENO4 SRSF4 RAB18 GRK3 SSR4 CEP55 PLAC8 IKBKG MRPS16 BLMH DQX1
C1orf94 KDELR1 CWC15 RND3 CISD1 VCAN RILPL2 SHISA5 DOCK10 FAM89A BMAL1 NDUFB9 COX7A2L ATP5PO RPL32 AIMP1 NXF1 LY6E DOCK6 ZFYVE28 SNCA SLTM RUSC2 EEF1A1 TNFSF13
OLFM1 UQCRH KCTD17 TMEM256 CAMK2D ARL6IP5 ADGRE1 IFI27L2 NDUFA11 SLC40A1 CNPY3 RPS3 PGAM1 MEF2D RPAIN TREM2 ABCB1 TTC39C PRKAR1A DUSP5 RSL24D1 PDIA3 MIER2 CLN6 QNG1
SLC7A7 ARHGAP12 SIVA1 VPS37B ATP6V0D1 CCDC71L SAYSD1 FZD7 POLR1D CEBPB STXBP6 COX14 RPS5 PFDN5 VPS45 CHPT1 SWAP70 EIF5A CANX DR1 RPS13 FXR1 RCN2 CFAP99 SLC49A3
FAU NUMBL C3orf38 PCLAF PRR13 TSPAN31 MMP19 RPL10 KDELR2 RANGAP1 SLC49A4 HCRTR1 MAZ PSMB5 EXOSC3 PDE7B ACOT13 HSPE1 GLMP PSAT1 RAB1A SPINK2 CYP4V2 AP5S1 RPS6
SHTN1 UQCC2 CDIPT RRAS LRRC8B PDP2 SNRPA1 TFE3 MBOAT1 ELMO2 THBD BRI3BP CHMP4B RPF2 PTCD2 OTULINL PON2 NRROS COX4I1 SAMHD1 RPL8 CAPZA2 BPNT1 TCHH RPS21
ACAA2 ZNF467 PEPD NSA2 UQCRFS1 DCK EPB41L2 ST13 TPRA1 NAGPA PCED1B GNGT2 NDUFS6 BLOC1S2 CMPK1 CKB PRKCSH UBE2Z TXN2 GADD45A FZD1 CTSH CDCA8 HPX ANKLE2
SNX8 PRKAG2 DEPDC7 CCDC106 TRIO RPL21 RAB36 MS4A8 RDM1 UNKL HSD17B4 CSRP2 FSCN2 LRP1 ATP1B3 PIM1 TMEM176B NAA38 GPX1 MX1 ACOT7 ITPRIPL1 ZSCAN26 IKBKB ZNF706
SEM1 ZDHHC12 SCARB2 DDRGK1 MADD PLD4 TUBB G0S2 GRN TMEM101 NUFIP1 CDC42EP4 B3GALNT2 ELK3 NLRC5 WDR83OS TALDO1 SEPTIN11 BCL11B REEP5 CPT1A ARL1 GPRIN3 PDLIM1 ETFB
FABP5 DOCK7 PWP2 HSD3B7 ZBTB8A IL10RA EEF1B2 BANF1 EIF4EBP1 HSPA8 RPS10 PEF1 SDAD1 APOE ARF5 DYNLRB1 ANAPC11 SNRNP25 CFAP410 SLC67A1 RPN2 JAML SPTSSA RBBP4 RRAD
DOK1 RUVBL2 LPAR6 PID1 FH CYREN PTMA RPS7 SNRPF CSF1R LAMTOR2 AHR BTF3 PRKX CEP85 FTL ZFAND5 PKDCC IER3 TLR9 MXD3 PER1 SLC16A10 TMEM106A TOR3A
LYNX1 NDUFB3 EEF2 HAT1 ATP13A2 ALDOA RAB5IF MAP3K6 RCC2 NOSTRIN YWHAE FCGRT S100A11 MRPS26 ARHGEF10L CIAO2A ACOT11 RPS8 HSF2 DPCD SLC26A1 MTFR2 TEN1 CHMP5 KBTBD11
B4GAT1 SH3BP4 GLA CLCN5 ADAM9 GPX3 CPQ CBFA2T3 EPB41L1 RPL11 CCR2 ELOF1 DMAC2 LRP5 COQ10A COX5A CD180 FN1 PLEKHH3 CCDC22 WSB1 SDF2 FKBP1B CLTB IL1R2
OSGIN1 COL20A1 SARS1 ASS1 MAP2K3 SAP25 TMBIM6 MTCH1 IRF5 CDC42EP2 PSMD7 S1PR5 GPR183 RPL26 TNS4 CACFD1 FBXL22 SRSF9 SNRPD1 RPS15A ANKRD37 PPFIBP2 SPOCD1 AP2S1 NSMAF
P2RY6 PIP4P1 LST1 PCYOX1L ICAM1 TINAGL1 RAB33A GABARAP SNF8 MLLT6 SNX5 PPM1H DEPTOR AVIL DDOST NUDC ZBTB47 C1orf21 LY96 ZNF746 FCER1G STX4 CHID1 GOLGA7 LGMN
PIGF LGALS3BP LRRC75B KNSTRN RASSF8 RNH1 NTAN1 BFSP1 PTGES3 GPR35 DPY19L1 CENPB PLK2 EIF4A1 KXD1 ALDH1B1 RPL19 PLXND1 ECE1 FKBP1A NIFK GPX4 IFNGR2 ALOX5AP MAP4K1
KLF10 COL11A2 SLC11A1 RGMB SMS GTF3A ANXA7 HNRNPA2B1 DIPK1A RPL14 IGBP1 WFS1 NEMP2 CFP FAM53A TCP11L1 MOB3B PGD WNK2 RACGAP1 ZDHHC23 LIFR TCOF1 IER3IP1 ACE
CCDC85B ALDH2 KHK PITPNA TIFAB ST6GALNAC6 BATF2 PRKCE EVL RPS2 BCKDHA NR1D2 CTSD RASA4 P4HA1 PKIG SART1 FBL PSD PLBD2 RPLP1 RSRP1 NT5DC2 CTSZ LPXN
CCT5 APH1A COL7A1 PLEKHB2 SOWAHC CD9 EPSTI1 SRP9 LLPH NRG1 RASSF4 IFT22 HNRNPM NSMF MAD2L2 SUB1 TPPP3 FZD4 S100A1 DNHD1 SCPEP1 NDUFA9 TRPV4 ARF3 PEX26
PSMA1 TNFRSF13B DCTPP1 MACROH2A1 NAAA H2AJ TICAM2 BRI3 MGST2 STX3 ETHE1 LPAR5 TRIM65 DNAAF3 FDX2 ATP6V0E1 HSD17B11 RPL37A ECPAS PSMA3 CDKN1A MAOB CDK2AP1 SLC8B1 NOC2L
SH2D5 H1-4 NRM UBAP1 MPP4 MRPL58 RPS14 TMEM140 WDR3 RER1 ATP5F1D KPNA2 PLEKHJ1 COLGALT1 HMOX1 MAP3K20 RAB29 C1orf216 MAGOHB CRIP1 SESTD1 COX6C PKM EMP3 REEP4
SPICE1 H1-5 TMEM191C ZFP36 TRAPPC6A PRMT3 FEZ2 FTH1 SNX3 VMP1 CCDC102A CREG1 JPT1 ACSS2 RPLP0 PRKCG GSS NEK2 FAAP100 MTA3 LIMD1 CD1D CNOT8 SLC3A2 HTATSF1
APBA1 REM1 RASGRF2 F13A1 ITGB5 UBXN1 SLC12A7 NUAK2 HNRNPC POR TMEM132A SLC8A1 RPL23 GLTP CHCHD2 PCTP SLC27A3 GNG10 RPL18 ITPR3 RPL15 BAG3 RPS28 RPS9 NOP53
CCDC50 RPS15 HLA-DMA PIM3 CAMK1D MAGT1 ERH LAMP2 PKIB RPL7A HNRNPA1 TRIT1 SOCS5 TUSC1 SUMF1 ACTG1 KCND1 EGFL8 RASSF3 TMEM51 COX7C CORO2A TBC1D15 CDC42BPB METTL21A
TINCR PIGT NDUFS7 YPEL3 SRGN C6orf62 CTSS SEC61B RPL3 ALDH9A1 DAD1 GPAA1 ALG1 ERN1 DISC1 RPS4X SERPINF1 FILIP1L PPP1R21 NDUFAF7 NDUFS3 PHF23 TMPO GFER PIGBOS1
PTPN18 PARL PLXNB2 H1-0 POU6F1 SLC25A4 ARMC3 OSGEP CLDND1 SLC16A13 KLHL21 ZNF740 EML1 AHNAK TP53RK ATRAID SMPDL3B TEP1 RAB7A MSR1 GLRX3 CTSB RPL9 PLXNA1 SIGLEC1
ATXN3 SLC16A3 HINT1 KLF4 SACK1F CD93 MMP23B RAC1 LSR GSR PSD2 PSMA7 CYP27A1 RARG TMEM11 DPEP2 BCL3 SLC35E4 NXPE4 TNFRSF8 CLTA PRKCH CLN5 AIDA DUS3L
NINJ1 ACTA2 PFKL METTL17 RNASE6 CD68 SPSB4 PPP1R9B MSRB1 NAGA RNF217 PIN4 DEXI FABP7 BTLA NT5C FAM89B CTSC MFSD1 ANG ARL4C LYL1 KIFC3 DCAF12 PEA15
BABAM2 APLP2 CFB S100A4 NAP1L1 SELENOP EMILIN2 RENBP TBXAS1 PGAP1 TMEM68 APOC2 CD2AP DBI M6PR MDFIC DPP7 MVB12A RPL18A YWHAZ NAMPT VAV2 RPL29 ANXA4 CAV2
PSMB8 ZNHIT1 IDH2 OTULIN PRDX5 ANP32A DPYSL2 CTU2 ARL6IP1 PKN3 SELENOK TOMM40L MRPL37 MIS18A PLOD3 TPST1 PKP4 C1GALT1C1 ORAI3 BMF MINK1 ESYT1 OTOF DNAJC15 HMGB1
PLEKHA1 NFIL3 ZFAND4 MRPL14 GRB14 GGH NRP2 RPL17 DDHD1 TMBIM1 NKX3-1 CHCHD7 HTATIP2 SOCS6 VIM ATP5F1A MAFB POLR2M SLC7A11 EIF1B CMTM7 PLCB1 DPM3 ABRACL LACC1
TRPM4 YJEFN3 C1QTNF6 IFI30 SNRPE STING1 B3GNT8 AMIGO1 CSTB BST2 SLC25A33 SMDT1 RAB7B TFEC GLIS3 MEAF6 MCL1 POU2F2 CEBPA TEX264 MITF ADSS1 NFIX CCDC12 PDRG1
AKR1A1 NEURL1B SPCS2 PANX1 GLUD1 PSMA5 IMPACT RPL4 ABI3 MRPL52 IRF8 GPR15 INPPL1 ISOC1 PACS2 EIF3F HPRT1 MRPL54 PSMA4 ITGA1 SASH1 LSP1 CD63 RASSF1 SFPQ
STAB1 HIF1A TNNI2 GPR132 SLC25A3 GRAMD2B YPEL2 TSNAX CALHM2 BOLA2B FANCL PPP1R15A RTCB SLC43A2 FKBP2 RRP1 ABCC3 BNIP3 C3orf62 P2RX7 MFGE8 SMIM10L1 RTRAF RARA SPATA6
HEXA MLKL NECAP2 MAN1A1 USF1 H3-3B TMEM192 GLIPR1 SMIM11 RPS25 CCL2 STBD1 CD109 CDS1 RAPH1 ZBED3 CLOCK DHDH TMEM254 STPG1 PREB MAF PIH1D1 IGSF8 KRTCAP2
MRPL51 HIVEP3 PDXK MST1R ATOX1 EMC1 OSBPL3 STARD9 MARCKS RBPMS RNASE4 DNMT3L EHMT2 MAN2A2 RCBTB1 NAV1 KANK3 ATF3 SLC48A1 LMF1 TBC1D9 ITM2B PLEKHO1 NLRP1 LSM4
REXO2 RPL7 RSPO1 RPL31 ITM2C NUP210 PRDX1 CCT8 NAT14 CYSLTR1 ADORA2B POMP MELK TRA2A TPGS1 MAVS TGFB1 CRTAP ATP1A1 NDUFA6 PTMS BABAM1 IER2 GRAMD4 TGIF1
TREX1 NDUFA2 ELOVL6 CCDC43 CCNF USE1

Decreased expression (801):
ABCA13, ABCA7, ABCG4, ABHD2, ACER2, ACHE, ACP3, ACSL1, ACSM5, ACTL10, ACTN1, ACVRL1, ADAM12, ADAMTSL3, ADCY6, ADCY9, ADD2, ADGRF5, ADGRG1, ADGRG3, ADNP, ADORA3, ADPGK, AFF1, AFF2,
AFF3, AFF4, AGAP1, AGAP2, AGL, AGO2, AGPAT2, AHCTF1, AKAP9, ALAD, ALAS2, ALDH6A1, ALG2, ALOX12, ALOX5, ALPK2, AMER2, AMN1, AMPD3, ANGPT1, ANGPT4, ANK1, ANKHD1, ANKRD11, ANKRD12,
ANXA1, APH1B, APLNR, AQP1, AQP9, ARAP2, ARFGEF1, ARFGEF2, ARHGAP23, ARHGAP24, ARHGAP4, ARHGAP6, ARHGEF12, ARHGEF26, ARHGEF3, ARHGEF4, ARID2, ASAP1, ASB14, ASB7, ASH1L, ASNS, ASPRV1, ATF7IP, ATP11A,
ATP11C, ATP1B2, ATP1B4, ATP7B, ATP8A1, ATP8B4, BAIAP3, BANK1, BAZ1A, BAZ2B, BGN, BIRC6, BLTP1, BMPR1A, BPTF, BRAF, BRCA2, BRPF3, BRWD1, BTNL2, C11orf24, C11orf65, C1GALT1, C1orf162, C1QTNF12,
C1RL, C2orf68, CA1, CA2, CABLES2, CACNA1E, CACNA1G, CADM3, CALCRL, CALD1, CAMK2B, CAPN5, CARD10, CARD6, CAVIN1, CAVIN2, CBL, CCAR2, CCDC167, CCDC88C, CCND2, CCR1, CD164, CD226, CD24,
CD244, CD33, CD3E, CD55, CD6, CD79A, CD81, CD84, CDC42BPA, CDC42EP5, CDH20, CDH23, CDK5RAP1, CECR2, CELSR3, CEMIP2, CEP126, CEP295NL, CEP350, CHD2, CHD7, CHDH, CHRDL1, CHST10, CHST11,
CITED4, CLCN2, CLEC5A, CLIP2, CLU, CMTR1, CNN2, CNTRL, COL3A1, COL4A2, COL5A1, COL6A1, CORO7, CPA3, CPA6, CPD, CPNE3, CPOX, CRACD, CRACR2A, CREBBP, CSF2RB, CSGALNACT1, CTSE, CTTN,
CUBN, CXCL12, CYBB, CYFIP2, CYP51A1, DAAM1, DAB2IP, DACH1, DAPK2, DCLK2, DDIT4L, DENND11, DENND1B, DENND2D, DENND3, DENND4A, DEUP1, DGKG, DGKH, DHCR24, DIRAS2, DLX1, DMTN, DMXL1, DMXL2,
DNAJB7, DOCK5, DOCK8, DOK2, DOP1B, DPY19L3, DRAXIN, DSTYK, DUSP8, EDNRA, EHD3, EID1, ENPEP, ENPP4, ENPP5, ENTPD3, EP300, EPB42, EPDR1, EPG5, EPM2AIP1, EPOR, ERG, ERMAP, ESAM,
ESM1, ETS1, EXPH5, EZR, F2R, F2RL2, FADS2, FAM234B, FAM53B, FANCA, FARP1, FBLN1, FBXO10, FCRLA, FDFT1, FECH, FGFR3, FGL2, FHIP1B, FHIP2A, FHL1, FILIP1, FLNA, FLNB, FLOT2,
FMNL2, FMNL3, FMO5, FN3K, FNDC9, FRY, FRYL, FUT2, G6PD, GABBR1, GALNT6, GAPVD1, GAREM1, GARIN3, GAS6, GATA1, GATA2, GCM2, GCSAM, GDA, GDPD2, GFI1B, GFOD1, GK5, GLB1L,
GLCCI1, GOLIM4, GOLM2, GP1BA, GP5, GP6, GP9, GPD2, GPR137C, GPR149, GPR151, GPR34, GPR84, GRAMD1B, GRAP2, GREM1, GSDME, GUCY1A1, GUCY1B1, H3C13, HAS2, HDAC4, HECTD1, HECTD4, HELZ,
HELZ2, HEMGN, HERC1, HGF, HIP1R, HIPK1, HIPK2, HJURP, HMBS, HMGCR, HMGCS1, HOOK3, HPGDS, HRH2, HSD17B7, HSPG2, HTR2A, HVCN1, ICAM4, ID4, IDI1, IGF1R, IGF2R, IGFBP5, IGSF3,
IKZF1, IKZF3, IL18R1, IL18RAP, IL1RAP, IL20RA, IL2RB, IL40, INHBA, INO80D, INPP4A, INPP5J, INSR, INSYN2B, IPCEF1, IQGAP1, IQSEC1, IRAG1, ISLR, ITGA2, ITGA2B, ITGA6, ITGAL, ITGAM, ITGAX,
ITGB3, ITIH5, ITPR2, ITPRIPL2, ITSN2, JAK1, JAK3, JUP, KALRN, KCNAB2, KCNH7, KCNQ5, KCTD4, KDM7A, KEL, KIAA0040, KIAA1671, KIAA1958, KIF21B, KIT, KITLG, KLF1, KLF7, KLHL10, KMT2A,
KMT2C, KMT2D, KMT2E, LACTB2, LANCL3, LBP, LCK, LCOR, LCT, LDLR, LGALSL, LIG3, LIMS1, LIPG, LMNA, LMTK2, LPGAT1, LPP, LRG1, LRMDA, LRP1B, LRRC32, LRRK2, LRRN3, LRRTM2,
LSMEM1, LSS, LTBP1, LUM, LY6G5B, LY6G6F, LY75, LYST, LYVE1, MANEA, MAP3K9, MARVELD2, MBNL3, MCAM, MCTP2, MDM4, MED12L, MED13, MEGF11, MEGF9, MESP2, METTL9, MFHAS1, MFSD2B, MGAM,
MGAT4A, MGLL, MINAR1, MKI67, MLST8, MMP25, MMP8, MNS1, MORN1, MPIG6B, MPL, MR1, MROH2A, MSMO1, MTHFD1, MTSS1, MVB12B, MYH10, MYH9, MYL9, MYLK, MYLK3, MYO1D, MYO1E, MYO5A,
MYO6, MYOM1, NCKAP1, NCKAP1L, NCOA4, NCOR1, NDST1, NEDD4, NETO2, NF1, NFAT5, NFATC3, NFATC4, NFIC, NHSL2, NIN, NINL, NIPAL2, NKTR, NLRP5, NNAT, NODAL, NOPCHAP1, NOS1AP, NRGN,
NSDHL, NT5E, NTN4, NXPE2, OBSL1, ODC1, OLR1, OR2C1, ORAI2, P2RX1, P2RY12, P2RY13, PAG1, PALS1, PANK3, PAQR9, PARD3, PARD3B, PARP4, PBX1, PCDHGB4, PCOLCE2, PCP4L1, PCYT1B, PDE10A,
PDE2A, PDE3A, PDZD8, PEAR1, PEG10, PER2, PF4, PGAP4, PGR, PHACTR2, PHF20L1, PHYHIP, PIGN, PIK3AP1, PIK3C2A, PIK3C2B, PIK3CG, PILRA, PIP5K1B, PITPNM2, PKHD1L1, PKLR, PKNOX2, PLAG1, PLBD1,
PLCB2, PLD1, PLEK, PLEK2, PLEKHG1, PLEKHN1, PLPP1, PLS1, PLXNA4, PLXNC1, PM20D2, POLR1A, PPM1L, PPP1R3D, PRAM1, PRELP, PRKAR2B, PRKCA, PRKCQ, PROKR1, PROKR2, PROM1, PROSER2, PRPF8, PRRC2C,
PRSS23, PRXL2A, PTCH2, PTEN, PTGIR, PTK2B, PTN, PTPN13, PTPN14, PTPRC, PTPRCAP, PXDC1, QSOX1, RAB23, RAB27B, RAB37, RAB3IL1, RAB43, RALGAPA1, RALGPS1, RANBP10, RANBP3L, RAPGEF6, RARRES2, RASL10A,
RBPMS2, RCOR1, RDH12, RDH16, REEP6, RELN, REV1, RFLNB, RFX4, RFX7, RGP1, RHAG, RHCE, RHOF, RICTOR, RIPOR2, RLF, RNF144A, RNF212, RNF213, RNF24, RNF39, ROBO1, RPS6KA2, RREB1,
RRM2B, RUNX2, SAMD14, SAMD4A, SCAI, SCN3A, SEC14L2, SEC14L5, SEC16A, SELENOO, SEPTIN1, SEPTIN8, SERPINB10, SERPING1, SFMBT2, SFRP4, SFTPB, SH2D4A, SH3TC2, SHANK3, SLC12A6, SLC14A1, SLC16A1, SLC16A14, SLC1A4,
SLC22A23, SLC25A18, SLC25A21, SLC25A37, SLC30A10, SLC35E2B, SLC35F4, SLC37A3, SLC38A5, SLC38A6, SLC43A1, SLC4A1, SLC60A1, SLC6A3, SLC6A9, SLC71A1, SLCO3A1, SLCO4A1, SLCO4C1, SMARCD3, SMG1, SNAPC3, SNED1, SNTB2, SNX13,
SON, SORL1, SOS2, SOX6, SOX7, SP4, SPATA13, SPATA46, SPG11, SPHK1, SPIRE1, SPTA1, SPTB, SQLE, SRC, SREBF2, SRRM2, ST3GAL5, ST3GAL6, STAG3, STAP1, STAP2, STARD4, STRN, STXBP5,
SUPT20H, SVIL, SYCP2, SYNE1, SYNE2, SYT2, SYT6, SZT2, TAL1, TAOK1, TARS3, TBC1D2, TBC1D24, TBC1D8, TCF20, TENT5C, TET1, TEX15, TEX9, TFDP2, TFRC, TG, TGFB3, TGM3, THBS1,
THSD4, TIMP2, TIMP3, TIRAP, TLCD4, TLDC2, TLN1, TLR5, TMED8, TMEM123, TMEM131, TMEM131L, TMEM154, TMEM156, TMEM184C, TMEM271, TMEM72, TNC, TNF, TNFRSF19, TNIK, TNK2, TNRC6A, TNRC6B, TNS1,
TOB1, TP53INP2, TPCN2, TPM2, TRAF4, TRAK2, TRAPPC10, TRIM10, TRIM2, TRIM58, TRIM9, TRIP12, TRPC6, TRPM7, TRRAP, TSHR, TSPAN1, TSPAN12, TSPAN2, TSPAN33, TSPO2, TST, TTC39B, TUBA8, TUBB1,
TUT7, TXK, UBASH3A, UBR1, UBR2, UBR3, UBR5, UFSP1, UNC13C, UNC13D, UPP1, USP32, USP34, USP9X, UVSSA, VANGL1, VASN, VCL, VEGFC, VPS13A, VPS13B, VPS13D, VWF, WDFY3, WIPF3,
WIPI1, WNK1, WRN, XK, XKR6, YPEL4, ZBTB20, ZBTB37, ZBTB46, ZC3H12B, ZDHHC3, ZFHX3, ZFPM1, ZMPSTE24, ZNF174, ZNF445, ZNF507, ZNF526, ZNF608, ZNF652, ZNF687, ZNF697, ZNF831, ZSCAN29, ZYG11B,
ZZEF1

Study: GSE129287
Link: https://rummageo.com/term-search?q=GSE129287
